Set: Mesenchymal Psoriasis Skin Lesion GSE108743 1
Species: Homo sapiens
Database: Enrichr library RNAseq Automatic GEO Signatures Human
Study: GSE108743
Set type: genes differentially expressed between conditions of a GEO RNA-seq study

Up-regulated or higher (250):
NBPF9, DNAJC10, LRRC49, CYB5R5, NME7, ZSCAN30, PENK, CDC27, CYP46A1, DENND2A, ZNF121, HACD3, LCP1, CHI3L1, KIAA1328, GPRIN3, RAP1GAP2, INPP4B, COL22A1, TMEM182, ZNF37A, PTPRE, GNLY, TMEM51, LIMD1,
KYNU, PCDHA4, ELOC, SULT1B1, ARHGEF9, NPR1, PRTG, FAM228B, CXCL3, PSG4, TTN, PLEKHA4, MMS22L, PRRT2, ASXL3, PXYLP1, MAP3K7CL, PLEKHA5, NADSYN1, SFMBT2, SERPINB10, LCLAT1, CCDC169, CCDC144BP, CFAP299,
CSF2, SLC11A2, SNAP25, FAM107B, WTIP, CCDC122, GADL1, THSD4, LRRK1, ADHFE1, ADAMTSL3, LAMC3, PFKFB4, NEFM, TBX4, PGM5P2, CYB5R4, DPF3, TFPI, COL21A1, CCDC30, HMGA2, TIGD1, TFAP2A, CFAP69,
CFAP54, MAB21L1, RSPO3, RILPL2, ERVW-1, ELFN2, INTU, PDE5A, NRG1, RDH5, FRK, FAM241A, PSIP1, TM4SF1, PITX1, TTC7B, PLAT, ACP3, ATXN3, RP11-536C10.3, TMEM212, ENPEP, MOK, ACOT11, STK33,
CMSS1, REL, XDH, MYOCD, IL1RN, SCD5, MLLT3, CACNA1A, AKR1C2, NEDD4, ZC3H11D, ARHGAP6, GAREM1, CNIH3, CLN5, NETO1, TBC1D8B, CCDC125, PTGR1, ZNF562, CSF3, CD36, CLU, MTND1P23, SCARB1,
ADCY8, MYPN, BET1, ORC4, MT-ND6, REXO1L1P, FCRL5, DNAH5, KLRD1, DNAH7, LAMA1, CTTNBP2, ADAM32, ZNF519, WHAMMP3, PLAU, DGKI, B4GALNT2, RP1-131F15.2, DDHD1, GBP4, ACADSB, TXLNB, GNG11, RPAP2,
SYNGR2, TCTN1, ARHGAP28, HSD11B1, RP11-124L9.2, GPAT2, KRT19, PUS7L, NAALADL2, MTRFR, RNF145, ZNF780A, RGS17, ADI1, INO80C, MORC4, SP100, MT-ND3, BLOC1S6, F2R, XAF1, TEX9, PPFIA4, MIPOL1, TMEM132B,
MCFD2, GSTM2, DTNA, ECHDC2, KCNJ2, PTPRD, AC004231.7, EFHC1, PDE4D, HLA-DQA1, TCIM, NOPCHAP1, XRCC2, LDB2, GSAP, ZNF471, CCL7, CITED4, SOBP, PTPN22, CTSC, NCKAP5, COL4A3, GABRP, C12orf76,
PIANP, SCGB3A2, MRTFB, SRD5A1, TTLL6, ATP9B, ITGA2, RSPRY1, SRGN, ASB3, CDCP1, REN, FRY, MAB21L3, ZNF280D, KPNA5, ANKRD29, TMEM45A, AL023806.1, LAMA3, FGF13, ZNF670-ZNF695, CHST7, FER1L6, SLC26A7,
ODAD2, P3H2, FBXO15, ALG11, CD9, ASTN2, NR5A2, CREB5, MYLK3, SPTLC3, TRAPPC3L, CYP3A5, SZT2, GPRC5A, MTSS1, ADH1B, TOX2, HHLA1, STMN3, VAV3, SLC38A6, HGF, PI4KAP1, CASP1, ZNF480

Down-regulated or lower (250):
HOXC9 CLIC3 RASD1 HOXA9 PLLP BHLHE40 RDH10 COL5A2 SMAD7 RELT TNS3 LMO7 MARCKSL1 SLC1A5 ISLR STMN2 MYH9 C12orf75 JCAD KCNK2 ALPK2 ZIC1 SERPINE1 HMOX1 SNAI2
TP53I3 PTTG1IP CDKN1C TMEM119 LOX IER3 SAA1 PMEPA1 B3GALT2 LRP5 FOXD1 IGSF10 FLNA THBS1 TRIB2 ENAH RFTN1 COL6A2 ACTN1 GLS GALNT10 PPEF2 COL8A1 TMEM204 COL12A1
HEPH ULBP2 TLN2 PLPP3 FNDC1 ARRDC4 PTX3 PRRX2 TSPAN18 MXRA5 DACT1 MFAP3L FSTL3 MTHFD2 DKK2 CCDC85A COL1A1 TAFA5 HMCN1 SGCD IGFBP3 AHNAK KBTBD11 CH25H AJUBA
ATP10A IL11RA PIM1 KLF10 PLXNC1 LDLR TMSB10 GADD45B RCAN2 TMEM176B DOK6 SH3BP4 HEG1 RPL3 CSRNP1 PPP1R12A DHRS3 FBN1 TMSB4X BAHCC1 ADAMTS7 VCAN CCN4 LMNA TSC22D3
SERPINH1 ZNF503 PSAT1 TPST1 PALM2AKAP2 ALDH1A3 FBXO32 SMIM43 ID3 MFAP5 CDH11 ID1 ACKR3 SPARC TMEM47 SLC38A4 CRISPLD2 FGFRL1 ACTB FOSB PRR16 FOS COL3A1 HOXB4 MYO1D
LRIG3 TMTC2 FMOD INHBA EEF1A1 EMILIN2 NRSN1 AMIGO2 BASP1 ACTC1 HOXB2 ANKRD30BL UNC5B FRMD6 MEGF6 VAT1 RTN4 COL5A1 CALD1 KCTD15 FAM171B WWC2 ITGB5 SDC2 SSUH2
ACAN TNRC18 MXRA7 JAG1 KRT7 HOXC8 ARHGAP31 SNAI1 OPLAH HAPLN3 HHAT NKX3-1 IRX1 ITGA11 COL11A1 HOXC6 FBN2 PDGFD IVNS1ABP EGFL6 COL16A1 CTHRC1 EIF4EBP1 MFAP4 SLC7A5
ID4 CPZ LIMS2 HTRA1 CAVIN1 PODXL KLF2 SAMD11 BRINP1 TBX15 INSIG1 HOXD8 CALR TENM2 IGF2 DAAM2 SMAD6 PAX3 SULF1 EN1 CH507-42P11.8 PTPN14 IGFBP7 CACNA1C SLC6A9
OAZ1 SQSTM1 JDP2 SEMA4A COL1A2 DPT NUAK1 LRRC15 F3 PCK2 LBH MALT1 CYP1B1 FN1 SCARF2 CHAC1 RFLNB HOXD3 KLF7 FLNB IER5L JUNB COL6A3 COMP MN1
RHOBTB3 PODNL1 MAFB PAWR RPSA PKD1P5 MARCKS ATOH8 DAB1 PXDC1 BCOR GAS6 MEX3B RARRES2 LMCD1 CCBE1 GLT8D2 PLPP4 ELN ITGBL1 POSTN PLPP1 ARHGAP24 IRF2BP2 ACTG1
